Organism: Homo sapiens
Source: Enrichr library HDSigDB Human 2021
Set type: gene signatures collected for Huntington's disease research
Resource: https://www.hdinhd.org/

Genes (735):
AAR2, AASDHPPT, ABCB1, ABCB4, ABCB7, ABCF2, ABCF2-H2BK1, ABCF3, ABCG1, ABCG2, ACAP2, ACLY, ACTB, ACTC1, ACTG1, ACVR1C, ACY1, ADAM9, ADGRE1, AGAP3, AGFG1, AHCTF1, AHSG, AIF1, ALDH18A1,
ALDH3A2, ALDOB, AMMECR1, AMT, ANGEL2, ANKFY1, ANXA7, APOA1, APOA2, APOBR, AQP4, ARF5, ARHGAP26, ARHGAP27, ARHGAP35, ARHGDIA, ARHGEF10L, ARHGEF25, ARL5B, ARL5C, ARL6, ARPC5L, ASAH1, ASCC1, ASF1B,
ASPSCR1, ATP2A3, ATP2B2, ATP2B4, ATP5F1D, ATP5IF1, ATP5MJ, ATP5PF, ATP6AP2, ATP6V0D2, ATP6V1G2, ATPAF1, AVL9, B3GALT5, BAIAP2, BARD1, BARHL2, BASP1, BBIP1, BCAP29, BCAP31, BCAS3, BCHE, BCL2L13, BEX4,
BIRC2, BIRC3, BIRC6, BLMH, BLOC1S1, BLVRA, BOLA1, BRAP, BRD1, BRI3BP, BRINP2, BRK1, BSG, C1QBP, C3, C8orf44-SGK3, CA8, CAB39L, CAD, CALB1, CALD1, CALM1, CALM2, CALM3, CALU,
CAMK2A, CAMK2D, CAMK2N1, CAMKK2, CAPRIN1, CAPZB, CARD19, CARD9, CARTPT, CASP3, CCAR2, CCDC120, CCDC187, CCDC40, CCNK, CDADC1, CDC20, CDCA3, CDHR4, CDKN1C, CEP135, CEP70, CERT1, CFAP69, CFAP97D1,
CHCHD1, CHST1, CIAPIN1, CLCN1, CLCN2, CLCN7, CLDN11, CLINT1, CLIP1, CLIP2, CLMN, CLTB, CMTR1, CNBP, CNOT10, COA4, COG6, COPS5, COTL1, COX7C, CP, CPLX1, CPNE9, CRAT, CRTC2,
CRYAB, CS, CSNK1G3, CTNNBL1, CTPS1, CTPS2, CTSD, CTSE, CTTN, CUL2, CUL9, CYB5B, CYB5R1, CYCS, CYCTP, CYP2J2, CYSTM1, DAGLA, DARS2, DAZAP2, DCN, DDT, DDTL, DDX18, DDX19A,
DDX19B, DECR1, DEF6, DGAT2, DGCR8, DGKE, DGKZ, DHRS4, DHRS4L1, DHRS4L2, DHX36, DIS3, DKC1, DLAT, DLD, DLG2, DMD, DMXL1, DNAH5, DNAJA2, DNER, DNPH1, DOCK1, DOCK5, DPH6,
DRAM1, DYNLRB2, EBF1, EBF4, ECI2, EDEM2, EEF1D, EEFSEC, EFNA2, EIF1, EIF1AD, EIF4EBP2, EIF4H, ELAVL1, ELF2, ELF3, ELMOD2, EMC1, EML3, EPB41, EPS8L2, ERC1, ERC2, ERI3, ERP29,
ESAM, EXOC7, EXOSC3, FABP5, FABP5P3, FAM120C, FARSA, FARSB, FBXL19, FBXW4, FDPS, FETUB, FIP1L1, FKBP15, FOLH1, FOLH1B, FOXP4, FRMD6, FRYL, FUCA2, FXR2, G6PD, GABARAP, GABBR2, GALNT12,
GAP43, GCN1, GCSH, GDAP2, GDPD1, GLRX, GMEB2, GMPS, GNA12, GNAI1, GNG2, GPM6A, GPR155, GPRIN1, GRID2, GRIK2, GRIN2D, GRIPAP1, GSTM1, GSTM2, GSTM5, GTF3C1, GTF3C3, GUCY1B1, H1-1,
HACE1, HAPLN2, HAUS5, HBE1, HDHD5, HECTD4, HIF1A, HIPK3, HIVEP1, HK1, HNRNPA0, HNRNPDL, HNRNPF, HOMER3, HOPX, HPCAL4, HSD17B11, HSD17B13, HSP90AA1, HSP90AA4P, HSP90AB1, HSP90AB3P, HSPA12A, HSPA12B, HSPBP1,
HSPG2, IARS2, ICOSLG, IDH3B, IFT46, IL1RAPL2, IL36G, ILK, IMMT, ING1, INPP4A, INPP4B, INPP5E, IPO4, IQSEC2, ITGA3, ITGAV, ITPKA, JUN, KCNB2, KCNIP4, KCNMA1, KCTD12, KCTD7, KDM3A,
KDSR, KHK, KIAA1217, KIDINS220, KIF6, KIFC1, KLC2, KLF13, KLHL25, KRT27, KRT28, KRT81, KRT83, KRT86, L3MBTL3, LAMP2, LASP1, LEF1, LIFR, LIN7A, LIN7C, LMNB1, LRIG1, LRP6, LRPAP1,
LRRC28, LRRC42, LRRC47, LRRC4B, LRRC59, LRRK2, LYN, M6PR, MAD2L1BP, MAN2A1, MAOB, MAP2, MAP3K15, MAP3K20, MAP4, MAP4K3, MAPK4, MAPK6, MAPK8, MAPK8IP3, MAPRE3, MARK3, MARS2, MATR3, MB21D2,
MCF2L, MCFD2, MCM3, MCM4, MCM7, MDGA2, ME1, MECR, MED29, METTL14, MFSD6, MIEF2, MINDY3, MIPEP, MOCS2, MOXD1, MRPL20, MRPL21, MRPS15, MRPS16, MRPS9, MSH2, MSMO1, MSRB3, MST1R,
MT-ND3, MTF1, MTM1, MTMR11, MTSS1, MTSS2, MTURN, MVD, MYH7, MYL12A, MYL12B, MYL6B, NAALAD2, NAPA, NAXE, NBEA, NCAM1, NDC80, NDUFAF4, NDUFB8, NDUFV3, NECAP1, NEFM, NEU1, NFATC2,
NIBAN2, NIPA2, NIPAL1, NME3, NOS1, NOS3, NOTCH1, NPTN, NR2C1, NRIP3, NT5C, NTAQ1, NUCB1, NUCLEOLIN, NUDT21, NUFIP1, NUP133, NUP160, NUP210, NUP88, NUP93, NYAP1, OCRL, ODR4, OLR1,
OSBPL10, OSBPL11, PACSIN1, PALD1, PALLD, PALM2AKAP2, PARD6G, PARP14, PARP2, PATJ, PCBP2, PCP2, PCYT2, PDAP1, PDCD5, PDS5B, PDXP, PEA15, PGRMC1, PGRMC2, PHKA1, PHYHIP, PI4K2A, PI4K2B, PIK3CA,
PKIA, PLCB4, PLCL2, PLD1, PLEKHA3, PLEKHD1, PLPP2, POMGNT1, POP1, PPID, PPP1R12C, PPP1R16B, PPP1R18, PPP1R8, PPP2R3C, PRDX1, PRKAB2, PRKCG, PRMT1, PRPF31, PRPS1, PRPSAP2, PSMB2, PSMG1, PTBP1,
PTMA, PTPRC, PTX3, PVALB, PYGL, QSOX1, RAB32, RAB6B, RAP1A, RBM24, RBM26, RBM38, RBMXL2, RBX1, RCBTB1, RCHY1, RDH14, RELN, RFTN1, RGS8, RIMBP2, RNASEH2B, RNASET2, RNF121, RNFT1,
RNGTT, RNPC3, RPH3A, RPL24, RPLP2, RPS16, RPS27, RPS28, RPS8, RRAGD, RSPH4A, RTCA, SAE1, SARS1, SCAF8, SCLY, SCYL1, SCYL2, SDC3, SDR39U1, SEC23B, SEC24A, SEC24C, SEPHS1, SEPTIN3,
SEPTIN5, SEPTIN7, SERBP1, SERGEF, SERINC1, SERPINA3, SERPING1, SF3B1, SGCD, SGK3, SH3BGRL2, SH3GLB2, SIK3, SIN3A, SIPA1, SIRAL1, SIRAL2, SIRT2, SLC18A2, SLC1A6, SLC25A12, SLC25A13, SLC25A16, SLC25A25, SLC25A5,
SLC35B4, SLC40A1, SLC46A1, SLC4A2, SLC6A6, SLC6A9, SLC7A14, SLC8A2, SMARCAL1, SMCHD1, SMG6, SMIM1, SMN1, SMN2, SMYD3, SNAP25, SNCA, SNRNP35, SNX18, SNX25, SNX33, SNX9, SORBS1, SPAG6, SPHK1,
SPTB, SPTBN2, SRI, SRL, SRSF1, SSNA1, ST8SIA3, STIM2, STK32B, STRN3, STUM, STX17, STX18, STX1B, STX2, STX7, SUCLG1, SYMPK, SYT12, SZRD1, TAMALIN, TANC1, TAPBPL, TAPT1, TARDBP,
TAS2R4, TAX1BP3, TBC1D14, TBCB, TBCC, TCF7, TCF7L2, TEKT3, TESC, TF, TGFBR1, THADA, THNSL1, THOC2, THRAP3, THSD4, TIAL1, TIMM13, TMED8, TMED9, TMEM106B, TMEM259, TMEM266, TMEM67, TMF1,
TMPRSS11CP, TMPRSS13, TMSB15A, TMSB4X, TNFRSF21, TOM1L2, TOR1A, TOR1AIP1, TOR4A, TPK1, TPM1, TPM2, TPM4, TPPP2, TPPP3, TRAF3, TRAPPC11, TRAPPC8, TRIL, TRIM32, TRMT112, TRPM3, TRPS1, TSC1, TTC32,
TTC38, TTPA, TWF2, TXNDC15, UBA2, UBE2E3, UBE2H, UBE2J1, UBQLN2, UMPS, UNC93B1, UPF1, UQCC1, UQCR10, USP12, USP19, USP7, VAMP2, VAMP4, VAMP8, VDAC3, VGF, VIPAS39, VPS28, VPS29,
VPS35, VPS53, VPS8, VSNL1, VWA7, WASHC5, WBP11, WDR35, WRAP73, WWP2, XKR7, XPOT, XYLT1, YARS2, YBX3, YTHDF3, YWHAE, YWHAG, YWHAH, YWHAQ, ZBTB3, ZC3H15, ZCCHC13, ZFAND2A, ZFPM2,
ZFR2, ZFYVE16, ZGPAT, ZNF414, ZNF580, ZNF593, ZNF654, ZNFX1, ZSCAN25, ZW10

Set: Differentially Expressed Soluble Proteins In Cerebellum Of 12 Wk R6/2 Mice PXD004973
